Organism: Homo sapiens
Source: CM4AI KOLF21J CRISPRi Gene Perturbation Atlas, Harmonizome

Up-regulated genes (235):
CPLX1, C7orf57, OR1A1, IL2RA, CEACAM8, CNTNAP4, GALP, MAGI1, VWA5A, C1QL3, SYTL3, ALPG, THBD, NIP7, XCL2, CCDC154, TNFSF15, FAM177B, HSF5, LRATD1, CPNE5, TXNDC2, GPR37, IGIP, CFHR3,
FABP6, A3GALT2, NUTM2D, PIGZ, CTXND2, CLEC6A, MCEMP1, ATAD3B, PGLYRP4, CARD11, OPRM1, SSTR1, SPAG4, KRTAP13-4, SENP5, AGXT2, ARL13A, BCL10, ARHGAP12, LOXL4, PCDHGA9, SGSM1, MINDY1, TESPA1, SERPIND1,
ZBTB3, THTPA, CLCNKB, OR7D2, CST11, C8G, COL15A1, IAPP, GAGE10, ALOXE3, MROH2B, UBASH3A, CFAP276, STAB1, RAX2, TMEM52B, CBARP, TMCC1, B3GNT3, CFAP119, CD8B2, GTF2IRD2B, RSPH10B, ABCA4, HDC,
GUCY2F, SMYD1, ETV2, OR13A1, ARR3, LGI1, FAM131C, GLRA3, NINJ1, GALR3, FNIP1, IL11, CPHXL2, FAM222B, SPMAP2L, MED19, ABCC3, CRYBA4, ELMO3, OPTC, MXRA5, FAM9B, PTTG2, SP100, NXPE4,
CCDC198, SPDEF, HAUS3, TEKT5, HHEX, CYP4F12, TREML1, MKRN3, NDRG1, OR2F1, MS4A4E, PCDHB10, C22orf31, TENT5D, PALM3, NMUR1, SAMD15, AKAP3, TRIM29, KLK11, MMP13, SLC35F3, BRI3BP, GK3, FETUB,
OR52K1, PGR, TMEM217, GCC2, CFAP126, ATOH1, RFPL1, S100B, POLR3E, INHBB, CAPN14, SLC22A24, CAPSL, PATE4, FGR, SPINK14, MPO, CCDC187, ACER1, H2BK1, PRSS53, ASCL1, CD247, KCNT1, TOPBP1,
VXN, MT1M, PTPN11, PSG9, HCFC1R1, RIBC1, SPEN, FABP12, KCNK2, SOSTDC1, ELAVL4, H2AC25, CLDN9, KCNE1, MAGEA9B, MS4A6E, HBB, ADIPOQ, NNMT, CXCR6, GOLGA7B, ANGPTL8, SLC18A3, WFDC13, CATSPER3,
IVNS1ABP, SLC22A10, PLD3, MS4A4A, GPR149, LIPJ, AMER3, CFAP47, PRB3, PCSK4, PNLDC1, CHRNB3, S1PR4, PCNX4, GSTK1, OR5H2, FLYWCH2, DUSP8, RGL4, SEBOX, CXCL2, DPCD, B3GNT9, OTX1, NANOS2,
CLUL1, MYPN, GABRR3, SULT2A1, SYNE3, SLC40A1, RASGRP3, PEAK3, CASS4, ART4, CHD4, ICA1, PCDHAC2, BTC, PTH2, EN1, FOXP2, CIDEA, GPRC5B, CSAG2, KHDC1L, KPNA2, TBX5, TMEM86B, ERLN,
SCNN1B, PITPNB, FRG2C, ITGB7, ZPLD1, TAF7L, KRT17, OR9H1, ADRB1, MRLN

Silenced gene: RAB3IL1
